Organism: Homo sapiens
Source: Harmonizome dataset NIBR DRUG-seq U2OS MoA Box Gene Expression Profiles
Set type: drug perturbation
Association: gene-drug perturbation associations by differential expression of gene following drug perturbation
Measurement: gene expression by RNA-seq

Increased expression (2):
- MTHFD1 (methylenetetrahydrofolate dehydrogenase, cyclohydrolase and formyltetrahydrofolate synthetase 1)
- CDKN3 (cyclin dependent kinase inhibitor 3)

Decreased expression (8):
LRRC8A ILKAP PRKRIP1 PHF23 RNF126 ITGAE C15orf61 ZNF706

Gene set: AC-86-XI84_0.01uM
Dose=0.01uM (Novartis)
